Gene set: MGS605 Human old quad 1h ischaemia ischemic preconditioning v ischemic preconditioning GSE21164
Species: Homo sapiens
Database: Enrichr library SysMyo Muscle Gene Sets
Study: GSE21164
Set type: genes differentially expressed in disease samples or models against controls
Resource: http://sys-myo.rhcloud.com/

Up-regulated or higher (9):
EGR1, EGR2, FOS, FOSB, IER2, IL6, JUNB, KLF4, PTGS2
